# CPC006 HT29 24H-geldanamycin-10.0

Organism: Homo sapiens
Source: Enrichr library LINCS L1000 Chem Pert
Set type: genes differentially expressed after treatment with a drug or compound
Resource: https://clue.io/

Up-regulated or higher (186):
ABHD2, ABI2, ABR, ACO2, ADCY3, ADCY9, ALDH3B1, AMOT, ANK1, ANXA2P1, ANXA2P2, APOOL, ARHGAP33, ASPN, ATAD2, ATF7IP, ATP6V0A1, BAIAP3, BBLN, BCL6, BCLAF1, BIRC2, BLNK, BLOC1S1, BMAL1,
BRD3OS, BTD, BTF3P11, C21orf91, C2CD2L, C5, CACNA1D, CACNG4, CALD1, CAPN1, CAPN10, CAPN9, CASP6, CBLL1, CCDC144A, CCDC25, CCDC90B, CCKBR, CCL25, CCNA2, CCNC, CDC14A, CDH6, CEBPB, CEP104,
CEP68, CFAP68, CHML, CLCN7, CLEC4A, CLEC7A, CLU, CNTN1, COCH, COL4A3, COMMD4, COPS7B, COPS8, CRH, CRTAP, CUL4B, CYP1A2, CYP2A7P1, CYP2E1, CYP2R1, DBI, DDX4, DECR2, DICER1, DIO3,
DMRT1, DNAH6, DRD1, DST, DTX2, DYNC1LI2, E2F1, EBP, EFCAB11, EHD2, EI24, EIF1AX, EIF4G1, EIF5A, ENPEP, ENSA, EPAS1, EPN2, EPS15, ESM1, ETV2, EVI5, FAH, FAM184A, FBXL6,
FBXO24, FGA, FOSL2, FUBP1, FZD9, FZR1, G6PC2, GALNT1, GATA1, GINS2, GNAI2, GPER1, GREM1, H2BC4, HADH, HESX1, HIGD1B, HIGD2A, HLA-F-AS1, HNF4A, HSP90B1, HSPH1, HUS1, IDUA, IFT81,
IGHM, INPP5D, INTS9, ITGA2B, ITPKA, ITSN2, KLHL27, KRT10, LIG3, LINC03124, LMF2, LMO4, MAPKBP1, MELK, MIA2, MLEC, MOG, MTHFD2, NHLRC2, NOL3, NOTCH1, NPAS1, NPHP4, NREP, NRXN2,
NUCB2, NUDT7, NVL, OGT, OR10J1, P2RY13, PHGDH, PKP3, PLA2G2E, PLS1, POLD4, POLG2, PSG3, PTGES, PTPN12, PWP1, QKI, RACK1, RASGRF1, RBPMS, RPA2, RTN3, SMG7-AS1, SPACA9, SPAG7,
SPATA6, SUGCT, TAX1BP1, TCP10L3, TOX4, TRAP1, TRIM13, ULK2, VCAM1, VWA7, ZC3H7B

Down-regulated or lower (212):
ABCG1, ACKR1, ADAR, AIF1, AIP, AKAP13, AKR1B1, ALOX12, ALOX5AP, ALX3, ALX4, AMACR, AMDHD2, AMIGO2, ANKEF1, ANO10, ANXA11, APBB2, APC2, APOC2, ARAP3, ARF1, ARID4A, ARL1, ARL6IP1,
ARPC2, ASNS, ATG2B, ATP13A3, ATP2B1, ATP2C1, ATP6V1D, ATXN7L1, AUH, AURKA, B3GALT1, BACH1, BAHCC1, BCL6, BHLHE40, BNC2, BNIP3L, BTC, BUB1B, BZW1, CA4, CABIN1, CACNG2, CAPG, CARMIL1,
CCDC85B, CCDC85C, CCN2, CCPG1, CD6, CD7, CDC40, CDX1, CHD7, CHMP6, CHRNA5, CIAO3, CIAPIN1, CLDN11, CLDN7, CLPTM1, CMA1, CNOT4, CNTRL, COBLL1, CORO1A, CPNE6, CROCC, CRYAB, CSH1,
CTTN, CYP27B1, DBH, DCAF8, DDX6, DEPDC5, DHRS9, DICER1, DNAAF2, DNAI1, DNAI2, DNAJB12, DNASE1L1, DOC2B, DOT1L, DPP6, DSP, DTNA, DTNB, DUSP1, DZIP3, EED, EGFL6, ELK4, ELOVL5,
ENDOU, EPO, EPS8, ESR1, ESS2, FAM149B1, FAM153A, FHL1, FKBP4, FLJ13224, FOLH1, FOLR1, FOXA2, FOXG1, FOXO1, FPGT, FRMD4B, FTCD, FZD1, GABRG2, GADD45B, GAP43, GARS1, GART, GAS2,
GAS2L1, GAS7, GBP1, GEMIN2, GFER, GINS1, GINS3, GIP, GLP2R, GNAS, GNL2, GP2, GPX7, GRAMD4, GRIA3, GUCY1A2, H2AC6, HAND2, HBQ1, HCN2, HDAC6, HEBP1, HEMK1, HGFAC, HIF1A,
HLF, HLTF, HMGCS1, HS3ST1, HSPA1A, IFNA2, IHH, IKBKB, IKBKE, INO80B, ITGB3, KAZN, KIF14, KYAT3, LDAH, LINC00652, LOX, LPGAT1, LSM14A, MACF1, METTL4, MRPL19, MSH6, NALF2, NCK2,
NENF, NIPSNAP2, NOS3, NPBWR2, NPRL2, NR2F6, NRAS, NUP133, OR2W1, PAICS, PLAAT1, PLCB3, PMP22, PNLIPRP2, PREPL, PRKACA, PSMG1, RARB, RBM15B, RBM6, REEP5, REX1BD, RFX5, SESN1, SH3BP5,
SIRAL2, SLC37A4, SMNDC1, ST3GAL6, TMEM109, TMEM242, TNIP1, TRIB1, URI1, WNT6, XPO7, YRDC
